Organism: Homo sapiens
Source: Harmonizome dataset Carcinogenome Chemical Perturbation Carcinogenicity Signatures
Set type: small molecule perturbation
Association: gene-small molecule perturbation associations by differential expression of gene following small molecule perturbation
Measurement: gene expression by L1000 assay

Increased expression (18):
MCOLN1, CCNA1, CNPY3, AMDHD2, CGB8, SLC75A1, CD5L, P2RX3, DAPK3, CCL13, ARPC5, PNPLA6, ZNF266, SSTR5, PRR5L, FUS, MEA1, METTL16

Decreased expression (11):
- ALDH1A1 (aldehyde dehydrogenase 1 family member A1)
- FHL2 (four and a half LIM domains 2)
- YME1L1 (YME1 like 1 ATPase)
- CD58 (CD58 molecule)
- ABI1 (abl interactor 1)
- KIAA0319L (KIAA0319 like)
- PRPF18 (pre-mRNA processing factor 18)
- MT1X (metallothionein 1X)
- WAC (WW domain containing adaptor with coiled-coil)
- PLIN2 (perilipin 2)
- ARHGAP12 (Rho GTPase activating protein 12)

Gene list: CRCGN015_HEPG2_48H:J06
vinyl toluene 11.11 um perturbation at 48 h in HEPG2 (Carcinogenome)
